# GAD1

Organism: Homo sapiens
Source: Harmonizome dataset LINCS L1000 CMAP CRISPR Knockout Consensus Signatures
Set type: gene perturbation
Association: gene-gene associations by differential expression of gene A following perturbation of gene B
Measurement: gene expression by L1000 assay

glutamate decarboxylase 1 (brain, 67kDa). This gene encodes one of several forms of glutamic acid decarboxylase, identified as a major autoantigen in insulin-dependent diabetes. The enzyme encoded is responsible for catalyzing the production of gamma-aminobutyric acid from L-glutamic acid. A pathogenic role for this enzyme has been identified in the human pancreas since it has been identified as an autoantigen and an autoreactive T cell target in insulin-dependent diabetes. This gene may also play a role in the stiff man syndrome. Deficiency in this enzyme has been shown to lead to pyridoxine dependency with seizures. Alternative splicing of this gene results in two products, the predominant 67-kD form and a less-frequent 25-kD form. [provided by RefSeq, Jul 2008] (NCBI Entrez Gene Database, 2571)

Increased expression (250):
XIC, ADI1, COQ8A, IL7R, GZMA, IKZF1, PPBP, MT1X, FYB1, SERPINA1, CST7, S100A8, COCH, KRT18, SLC39A8, S100A9, MT1G, GZMK, IDO1, PLOD2, AREG, KYNU, SALL1, LSM5, HBB,
CCL5, BID, XK, THBD, RB1, CSTA, LYN, KLRK1, SEC62, STC1, MT1M, CD55, EPCAM, VLDLR, CD46, GOLGA8A, MXI1, S100A12, GCLC, DNAJB9, OFD1, VEGFA, CST1, EPHX1, COL4A5,
MS4A4A, MFSD1, CXCL8, TGM2, RAB21, KRT8, KANK1, VAV3, RCAN1, PRKAR2B, PITX1, SLC30A1, GNLY, SFRP1, CXCL9, ALB, LYZ, GADD45A, CXCL11, KRT6A, ATP6V0E2, IL1RN, CST3, CYFIP2, CD9,
H1-2, SERPINB2, GZMB, PF4, TLE5, TSPAN13, CNTN1, GLUL, NVL, BASP1, GSAP, HBD, TXNIP, CYP4F3, HACD2, H2AC6, PRDX2, MT1F, MNDA, NHS, MAN2A1, RPL36, UCP2, CROCCP2, CYBB,
SNHG32, ISCA1, PIK3CB, RND3, GLIPR1, GBA1LP, SLA, OSBPL8, SH3YL1, SLC25A13, CREM, LYST, OPN3, ARID4B, PLEKHB1, GFPT1, CYB5R4, PSTPIP2, CSF2RB, CXCL5, YPEL5, PARP8, PDCD4, SLC33A1, MRPL33,
RUBCNL, LEF1, MAP1LC3B, RGS5, ST3GAL6, AMIGO2, HCK, STAP2, DHX29, TYROBP, APOH, FBXO28, ALCAM, LRRFIP1, RBL2, UQCR11, DST, AKAP9, TEK, GCA, SLC19A2, ZRSR2, MPPED2, MT1H, KLF9,
CNIH4, MS4A3, RASGRP1, GNG11, UGCG, ASAP2, ALAS2, ASPH, TENT5C, PILRB, CD3E, FBP1, SERPIND1, RELN, DAXX, ALDH8A1, SPP1, ISG20, PRF1, NGRN, GBE1, ARAP2, R3HDM4, ADM, CA2,
EHF, NKG7, BCL2A1, BTG1, DIO1, CLEC4A, SHTN1, PIK3IP1, LIPG, ITK, S100A10, MMP9, SMURF2, FCER1G, APOA2, GLRX, CD2, HMG20B, MMD, ESR1, OSTM1, LGALS3BP, PLS1, ACAT1, AQP9,
CKS2, GOLT1B, LTF, ZFC3H1, DHDDS, S100P, HBZ, AKAP7, TFPI2, MT1HL1, IFRD1, SLC25A37, CRIPT, SSR4, PTPN4, LGR5, GPRASP1, RNF13, DCBLD2, PLPP2, BET1, DEPTOR, TFDP2, LCP1, IFT20,
H2AC8, UFD1, FGL2, CALR, CLIC2, CEACAM8, LBH, PAH, TPD52L2, FOXO1, AHSG, EMC3, LINC00623, PIP4K2A, NT5E, APOB, TMEM158, GLA, TNFRSF12A, LITAF, SDCBP, NMB, TOB1, MOCOS, PCK1

Decreased expression (250):
RPS4Y1, NFKBIE, MEF2C, SNAP25, CRIP1, KDM5D, TLCD3A, PTGIS, EIF1AY, DAPK1, KAZN, DPYSL3, PCNA, SOX9, PCSK1, CCN2, GAS1, PUF60, RTN2, NXN, COL3A1, SPON1, BICC1, TYMS, PROM1,
DOK5, CDH11, SLIT2, MSMB, FGFR1, COL6A3, HOXC6, ENOPH1, EEF1A2, TYRP1, PDGFRA, FXYD6, JPT1, ENPP2, COLEC12, THBS2, IL13RA2, PRUNE2, ASCL1, EMX2, AKAP12, ACTA2, COMP, RBPMS, MSLN,
MX1, ELN, HS3ST2, SRPX, HEY1, FAR2, HAT1, MAP7, BHLHE41, ENC1, CTSK, SPINK2, NLRP2, DDX11, NFATC3, IFI44, RAB11FIP2, SIRT3, GARS1, LY6E, TEAD4, CASP10, EGR2, NEFH, MCM6,
ADGRG2, KLF10, CYP26B1, SELENOP, DNAJA3, MFAP2, MYBPC1, DDX3Y, HEATR1, FBLN5, BGN, OLFM1, FBN1, IFI44L, ANXA6, IFITM2, TUBB4B, CILP, NPM3, COL16A1, DLX2, CPE, PNOC, ANOS1, SST,
SKIC8, HERC5, KRT2, IMPA2, UQCRC2, PPP1R13B, IRX5, CCNF, FGFR3, AURKB, LGALS1, MARCKSL1, RFTN1, LAMP5, DCLK1, COL2A1, MCM2, MMP2, AMPH, MGP, RAB40B, SOSTDC1, CCDC28B, DPYSL2, NFASC,
SYN1, INAVA, SCNN1A, PPL, TAGLN, ETFB, IER5, NOTCH1, PTPRN2, KLK5, STMN2, FOXG1, SLC17A7, CREB3L1, ID3, FBXL7, PELI1, FOXC1, ILF2, MXRA5, GSTA4, OGN, PIP, CD99, TOX,
DDR2, ADAMTS3, DALRD3, PTPN13, NNMT, SPINK5, IL1R1, PCOLCE, HNRNPA0, SNX7, STK10, ALDH3B2, YWHAH, OSBPL10, CCP110, CARMIL1, RCAN2, FEN1, FXYD5, GPNMB, PAPSS2, KRT1, PNMA8A, SHB, KLF4,
CDC20, DCTPP1, LPP, FBLN2, CYBRD1, TFAP2C, GUCY1B1, FLRT3, IFITM3, CARHSP1, FMO1, NPTXR, PTPRM, VPS72, SULF1, GASK1B, COL1A2, FST, IL10RB, MCM5, COPS7A, TRAF3IP2, EMP2, SPRY4, SPHK1,
ACYP1, SCRG1, NCALD, CDKN2C, PDLIM2, NTRK2, SEPTIN10, CPB1, MRTFB, GSTP1, DHCR24, BTG3, SULT1C2, EIF3D, SNCAIP, AEBP1, CCK, BAALC, NCOR2, TWIST1, SCGN, SLC34A2, CDCA3, MOXD1, NPY,
HNRNPD, TMSB15A, CD34, ZFPM2, PMVK, MAMLD1, DEXI, DFFA, LAPTM4B, RAN, EPRS1, REEP1, RBBP4, TMEM100, SLC25A20, APEX1, PBX1, IL17RB, ISLR, GINS2, HPGD, CHEK1, CHRDL1, COL6A1, MYL9

Link: https://ncbi.nlm.nih.gov/gene/2571
